Set: Grhl2-Deficient Rescues Mid-Gestation Closure GSE106130 1
Species: Mus musculus
Database: Enrichr library RNAseq Automatic GEO Signatures Mouse
Study: GSE106130
Set type: genes differentially expressed between conditions of a GEO RNA-seq study

Up-regulated or higher (250):
Tenm2, Cyp1b1, Trpc1, Six3, Zfyve1, Neu1, Masp1, 5031410I06Rik, Clic1, Kdm4c, Shroom3, Adgrv1, Ldb2, Agpat3, Abca2, Mcam, Grin2c, Jak3, Mylk, Ascl1, Map3k1, Ppt2, Ccl27a, Vwf, Mpnd,
Ltbp1, Clstn3, Bmp5, Tgfbr3, Cxcl12, Foxi3, Plxna4, Ptprs, Lamb1, Galnt14, Upp1, Ankrd24, Ahnak2, Npr3, Plch1, Hrh3, Tox2, Frmpd2, Jag1, Cnnm1, Ak1, Sox17, Gaa, Col25a1, Atp7b,
Usp11, Gal3st3, Notch3, Ephb6, Mtcl1, Igf2r, Bmp2, Rcan3, Gnb4, Zswim5, Fst, Smim14, Tspan2, Sema6d, Slit2, Fam167a, Myh7, Crispld2, Dact1, Dapk1, Ttc9, Hspa4l, Ift46, Lamc1, Cyp26a1,
Katnip, Mxra8, Pde1b, Dtna, Pygl, Ech1, Vps8, Camk1g, Sp5, Npas3, Pax8, Ap1s2, Nr2f2, Sorbs2, Renbp, Hap1, Laptm4b, Igfbp3, Igfbp5, Cbln1, Pou2f2, Pkp2, Haghl, Plat, Snx21,
Marchf9, Pappa, Cnn1, Rnft2, Sparcl1, Gstt1, Col22a1, Vat1, Tdrkh, Adam9, Itga6, Zhx2, Gdnf, Clstn2, Gm8276, Nkx2-9, Pcdh7, Slc8a3, Cdkn1a, Rimklb, Gm13301, Adamts4, Nrbp2, P3h2, Nlgn2,
Kctd12b, C1qtnf6, Hexa, Ano1, Rhob, Bkgd, Rem2, Lrfn2, Arhgef25, Cpt1c, Col18a1, Acss2, Sp8, Oprl1, Loxl1, Kcne3, Ltbp4, Sdk2, Sdc4, Ddr1, Lmod1, Dusp15, Emx1, Ntng2, Htr3a,
Cdh2, Rbm24, Spon2, Kcnj3, Tagln, Slc22a23, Rxfp1, Tmem100, Septin4, Parp9, Asap3, St6galnac5, Slc2a8, Kcnq5, 1700025G04Rik, Amigo2, Man1c1, Adam22, Epha8, Prkaa2, Scg5, Csf2ra, Slc44a5, Heg1, Ptpn21,
Pgghg, Aldh1a3, Irf2bp2, Spred3, Thsd4, Tcirg1, Gm21680, Mafb, Six5, Actc1, Klhdc8a, Gpm6a, Sox2, Nid2, Flnb, Has2, Fgd5, Snx32, Gpr162, Pex6, Fgf15, Iigp1, Stab1, Rbm20, Stra6,
Cpeb1, Pik3ip1, Foxg1, Hey1, Adamts15, Usp35, Cul9, Pcdhga2, Nkx2-5, Pakap, Adgrl4, Ttc34, P4htm, Adamts12, Lamb2, Scube3, Camk2d, Slc8a2, Cobll1, Zfp608, Slc25a23, Scube1, Grip1, Epha2, Thbd,
Frem2, Plekha2, Bcar3, Postn, Katnal2, Sparc, Dtx3, A230052G05Rik, Cds2, Nuak2, Fat3, Nog, Tpm2, Hdac5, Sost, Myl9, Trpc3, Col4a5, Col4a6, Nkx2-3, Neurl1a, Nes, Nuak1, Bmerb1, Loxl2

Down-regulated or lower (250):
2610528J11Rik Acp3 Acsl5 Adarb2 AI661453 Aif1l AIM1 Ano9 Anxa7 Ap1m2 Arap2 Arhgef16 Arhgef19 Arhgef5 Arrdc1 Art4 Asprv1 Atad2 Atf7ip2 Atg5 Atox1 Atp8b1 Atpsckmt Bnipl Bspry
Cacybp Cblc Ccdc7b Ccna2 Ccne1 Ccne2 Cd164l2 Cd59b Cdc14b Cdc50b Cdc6 Cdcp1 Cdh1 Cds1 Cebpa Cep76 Cers3 Ces1d Cgn Chl1 Chst5 Cip2a Cldn23 Cldn3 Cldn4
Cldn6 Cldn7 Cldn8 Clxn Cmah Cnksr1 Crb3 Crlf1 Cs Ctdspl Ddi2 Dhfr Dhx15 Dkk1 Dnah11 Dnaja2 Dsc2 Dsg2 Dsp Dusp6 Dusp7 E130114P18Rik Eif1ad Eif2ak1 Ell3
Emp1 Epcam Epha1 Epn3 Eps8l2 Eri1 Esrp1 Esrp2 Evpl Exph5 Eya1 Fam107b Fancm Fat2 Fcgbp Fermt1 Fgd2 Fubp1 Galnt3 Galr1 Gdf6 Gfpt2 Glce Gpr50 Grhl2
Gsto1 H2-Q2 Hells Hspb1 Hspe1 Idh3a Il13ra1 Il17re Ildr1 Inka1 Ints13 Irx4 Itgb6 Jaml Kank4 Kcnk1 Kdf1 Knop1 Krt15 Krt7 Krtcap3 Lad1 Lamb3 Lamc2 Ldoc1
Lhx6 Lhx8 Lrrk1 Mab21l4 Macc1 Mal2 Mapk13 Marchf5 Marveld2 Marveld3 Mbnl1 Mctp2 Mfsd2a Mns1 Mpzl2 Mpzl3 Msx1 Mthfd2 Mycl Myh14 Ncs1 Nectin4 Nhs Nkd2 Nme1
Ntf5 Ovol1 Ovol2 Pak6 Pals2 Pcdh19 Peg12 Perp Pgr Phb1 Phf5a Phgdh Phldb3 Pkp3 Plch2 Plcl2 Pof1b Polr2k Pou3f3 Ppfibp2 Pphln1 Ppl Prdx3 Prom2 Prr16
Prss22 Prss8 Rab15 Rab25 Rab27b Rad51ap1 Rarg Rasef Rbbp8 Rbbp8nl Rbmxl1 Rcc2 Ripk4 Rnf144b Rpl30 Rps27l Rrm2 Sack1b Sack1f Satb2 Scnn1b Scnn1g Sdc1 Sdr42e1 Senp2
Serpinf1 Sfn Sgk3 Sh3bgrl2 Slc25a5 Slc35f2 Slc6a4 Slfn9 Slitrk6 Snx31 Sox14 Spag1 Spin2c Spint1 Srpra St14 Stard10 Stx18 Tacstd2 Tbc1d2 Tbx2 Tbx3 Teddm1b Tfap2c Tmem125
Tmem184a Tmem54 Tmem59l Tmprss13 Tmprss2 Tnfaip6 Tnk1 Tns4 Tril Trim29 Ttc9c Ttpa Twist1 Ubqln1 Ucma Umps Upk3bl Vegfd Vgll3 Vps36 Wnt6 Wnt7b Wwc1 Yars2 Zw10
